# CPC013 VCAP 24H-s1140-10.0

Organism: Homo sapiens
Source: Enrichr library LINCS L1000 Chem Pert
Set type: genes differentially expressed after treatment with a drug or compound
Resource: https://clue.io/

Up-regulated or higher (111):
AAGAB, ABCA5, ABCA6, ACKR4, ACSBG1, ACSL5, ADAMTS7, ADCYAP1, ADD3, ADH5, ADO, AFF1, AFF3, ALDH6A1, ALG8, AMDHD2, APBB2, APOE, ARFGAP2, ARHGEF12, ARHGEF7, ARID5B, ASGR1, ATF7IP, ATN1,
ATP2C1, ATP6V0C, ATRX, AZI2, BABAM2, BAIAP2, BCAT1, BLCAP, BMAL1, C2, C2orf72, CACNA1D, CACTIN, CAPN1, CAPZB, CASP6, CCDC144A, CCR1, CD164, CD74, CD84, CDC14A, CFH, CHEK2, CHRNA4,
CLCN7, CREBBP, CXCR1, CYLD, CYP2A7, DAG1, DAP, DDX19A, DLK2, DNAJC6, DPM2, DUT, DYRK1B, EHD1, EPN2, ERG, EXT2, F11R, FADS3, FAM114A2, FAM184A, FCAR, FGA, FN1, GATA4,
GLP1R, GOLGA2, GPR161, GRB10, GULP1, GYPA, HDLBP, HEXA, HFE, HPRT1, IDUA, IFNA2, KIR2DS2, MBNL1, ME2, MNAT1, MOG, MPC2, NOL3, NPRL3, NUP210, P2RY13, PHGDH, PIGB, PLS1,
PLSCR1, PPP2R5D, PROS1, PTGDR, REX1BD, SLC35F2, SOS2, TP53, TRAPPC6A, TUBB6, ZMIZ1

Down-regulated or lower (85):
- ACO2 (aconitase 2)
- ACP5 (acid phosphatase 5, tartrate resistant)
- ACTR5 (actin related protein 5)
- ADAM17 (ADAM metallopeptidase domain 17)
- ADI1 (acireductone dioxygenase 1)
- AEBP1 (AE binding protein 1)
- AKT1 (AKT serine/threonine kinase 1)
- ARL1 (ARF like GTPase 1)
- ATP5MJ (ATP synthase membrane subunit j)
- ATP6V0A4 (ATPase H+ transporting V0 subunit a4)
- ATP8B2 (ATPase phospholipid transporting 8B2)
- C2CD2 (C2 calcium dependent domain containing 2)
- C6orf120 (chromosome 6 open reading frame 120)
- CARD8 (caspase recruitment domain family member 8)
- CCNC (cyclin C)
- CDKN2D (cyclin dependent kinase inhibitor 2D)
- CES1 (carboxylesterase 1)
- CLOCK (clock circadian regulator)
- CNOT4 (CCR4-NOT transcription complex subunit 4)
- COA1 (cytochrome c oxidase assembly factor 1)
- CRYBB1 (crystallin beta B1)
- DCAF8 (DDB1 and CUL4 associated factor 8)
- DCTN3 (dynactin subunit 3)
- DENR (density regulated re-initiation and release factor)
- DLEC1 (DLEC1 cilia and flagella associated protein)
- DUSP3 (dual specificity phosphatase 3)
- EPHA4 (EPH receptor A4)
- ERP44 (endoplasmic reticulum protein 44)
- FLI1 (Fli-1 proto-oncogene, ETS transcription factor)
- GK (glycerol kinase)
- GM2A (ganglioside GM2 activator)
- GPRASP3 (G protein-coupled receptor associated sorting protein family member 3)
- GRID2 (glutamate ionotropic receptor delta type subunit 2)
- GRK3 (G protein-coupled receptor kinase 3)
- H2AC4 (H2A clustered histone 4)
- H2AC6 (H2A clustered histone 6)
- H2BC8 (H2B clustered histone 8)
- HLA-DRA (major histocompatibility complex, class II, DR alpha)
- HPGDS (hematopoietic prostaglandin D synthase)
- HTR3A (5-hydroxytryptamine receptor 3A)
- IFNAR1 (interferon alpha and beta receptor subunit 1)
- IFRD1 (interferon related developmental regulator 1)
- IKBKB (inhibitor of nuclear factor kappa B kinase subunit beta)
- IKBKE (inhibitor of nuclear factor kappa B kinase subunit epsilon)
- IL12A (interleukin 12A)
- IREB2 (iron responsive element binding protein 2)
- ITGBL1 (integrin subunit beta like 1)
- KCNJ12 (potassium inwardly rectifying channel subfamily J member 12)
- KCNK15 (potassium two pore domain channel subfamily K member 15)
- KIFBP (kinesin family binding protein)
- KIR3DL1 (killer cell immunoglobulin like receptor, three Ig domains and long cytoplasmic tail 1)
- LAMA4 (laminin subunit alpha 4)
- LAMB1 (laminin subunit beta 1)
- LHX1 (LIM homeobox 1)
- LSR (lipolysis stimulated lipoprotein receptor)
- MYL9 (myosin light chain 9)
- NPAS2 (neuronal PAS domain protein 2)
- NPEPL1 (aminopeptidase like 1)
- NPM1 (nucleophosmin 1)
- NR4A2 (nuclear receptor subfamily 4 group A member 2)
- OXCT1 (3-oxoacid CoA-transferase 1)
- PCBD1 (pterin-4 alpha-carbinolamine dehydratase 1)
- PKLR (pyruvate kinase L/R)
- PLEKHH3 (pleckstrin homology, MyTH4 and FERM domain containing H3)
- PLXNB2 (plexin B2)
- PRAMEF11 (PRAME family member 11)
- PRAMEF12 (PRAME family member 12)
- PRDM4 (PR/SET domain 4)
- PSMG1 (proteasome assembly chaperone 1)
- PTMA (prothymosin alpha)
- REEP4 (receptor accessory protein 4)
- RPA1 (replication protein A1)
- RREB1 (ras responsive element binding protein 1)
- SEC22B (SEC22 homolog B, vesicle trafficking protein)
- SIGLEC8 (sialic acid binding Ig like lectin 8)
- SMNDC1 (survival motor neuron domain containing 1)
- SNHG20 (small nucleolar RNA host gene 20)
- SPICE1 (spindle and centriole associated protein 1)
- SPTAN1 (spectrin alpha, non-erythrocytic 1)
- TAFAZZIN (tafazzin, phospholipid-lysophospholipid transacylase)
- TEAD3 (TEA domain transcription factor 3)
- TERF2IP (TERF2 interacting protein)
- TPD52L2 (TPD52 like 2)
- TSLIG2 (tRNA splicing ligase complex subunit 2)
- ZSCAN12 (zinc finger and SCAN domain containing 12)
